# VU 0364739

Organism: Homo sapiens
Source: Enrichr library Proteomics Drug Atlas 2023
Set type: proteins whose abundance changes after treatment with a compound
Resource: https://www.nature.com/articles/s41587-022-01539-0

Up-regulated or higher (148):
GINM1, KIZ, TSPAN3, PLEKHB2, C1QTNF3, RNASET2, FTH1, CLCN6, GDF15, VTN, B4GALT5, CRELD2, TIMP2, MSMO1, SQSTM1, APP, TMEM41B, LOXL2, CLDND1, SEC11C, APOB, SC5D, LAMB3, FRK, OAF,
UGCG, SCD, MVK, TNFRSF12A, DHCR7, TMEM59, CHRD, NUCB2, IDI1, PSAP, CALCOCO2, HMOX1, RNF130, ITFG1, AREG, DNAH12, CRELD1, H1-0, RNF13, SEC24D, PCDHGA10, SCNN1A, NEU1, TMEM263, MFGE8,
PIP, ACVR1B, LAMB2, PPP1R15A, LRP8, GLRX, SERINC1, HYOU1, OSMR, TACSTD2, HSD17B7, CLDN3, LSS, CDC50A, LAMC2, NDFIP2, OPTN, IGFBP6, PCSK9, TSPYL2, SLFN5, ACSS2, IL13RA1, RNF149, LTBP3,
FSTL3, CCN3, SQLE, HSPA13, IFNGR1, TMEM185B, TMUB1, AGRN, FDFT1, NIBAN1, GJC1, SLC7A11, HID1, THBS2, FICD, ZG16B, SLC38A2, HMGCS1, KIAA0513, CYP51A1, SGMS2, IGSF8, ARHGEF19, ADGRG1, TAX1BP1,
PTPRS, ITM2C, PAH, SDCBP, F5, APLP2, SLC41A3, SPINT2, CD63, FKBP14, MFAP3, GJB3, LPIN1, TNFRSF1A, CDKN1B, NBR1, CPE, MTMR4, CCPG1, TNFSF9, PLD3, LDLR, CYP1A1, BHLHA15, TRIM2,
MAP1LC3B2, NCOA4, HSPA5, RABAC1, FAM114A1, HERPUD1, TNFRSF10D, RNF223, APOE, LAPTM4A, TNFRSF10B, TMEM63C, CYP4F11, CLU, IGFBP2, HMGCR, ITM2B, ERO1B, OS9, ACVR2A, COL12A1, CCDC158, BMPR1B

Down-regulated or lower (148):
AKAP6, AMD1, ANLN, ARHGAP11A, ARHGAP19, ASPM, ATAD5, AURKB, BARD1, BCAM, BCL2L12, BRIP1, BUB1, BUB1B, CBX2, CCNA2, CCNB1, CCNB2, CDC20, CDC25A, CDC25C, CDC7, CDCA2, CDCA3, CDCA5,
CDCA7, CDCA8, CDK6, CDKN3, CENPE, CENPF, CENPO, CIAO2B, CKAP2, CKAP2L, CLSPN, CNTLN, DCLRE1A, DEPDC1B, DLGAP5, DNA2, DNAL4, DOCK11, DONSON, DTL, DUOX1, ENO1, ERVMER34-1, ESCO2, ESPL1,
EXO1, FAM161A, FANCC, G2E3, GAS2L3, GAS6, GMNN, GPRIN1, GREB1, GSE1, GTSE1, H3C1, HELLS, HMMR, IFT43, INCENP, IPPK, JPT1, KIF11, KIF18A, KIF18B, KIF20A, KIF20B, KIF22, KIF2C,
KNL1, KNSTRN, LARGE2, MAPDA, MCPH1, MIS18A, MIS18BP1, MKI67, MOCS1, MRFAP1, MTFR2, MYBL2, NDC80, NEIL3, NEK2, NET1, NMU, NUSAP1, ODC1, OIP5, PCLAF, PIMREG, PKMYT1, PLIN2, PLK1,
PROSER3, PRR11, PSRC1, PTRHD1, PTTG1, RAD51, RAD51AP1, RAD54B, RBBP8, RFNG, RNASEH2C, RRM2, RTEL1, RTL8C, SACK1D, SCARA3, SERAC1, SGO1, SGO2, SKA1, SKA2, SKP2, SP100, SPAG5, SPDL1,
SSNA1, TACC3, TK1, TNFAIP1, TOP2A, TPX2, TRAIP, TROAP, TTLL5, TYMS, UBE2C, UBE2G2, UBE2S, UBE2T, UHRF1, USP37, VDR, WDR76, WEE1, YAF2, ZGRF1, ZNF525, ZNF557
